# GSE145311 0 V 3 GLUTATHIONE MOUSE

Organism: Mus musculus
Source: Enrichr library RummaGEO DrugPerturbations 2025
Set type: genes differentially expressed after treatment with a drug or compound
Resource: https://rummageo.com/

Up-regulated or higher (758):
Slc25a20, Slc2a6, Casp7, Gab2, Ccl5, Spp1, Pcbd1, App, Inppl1, Kif15, Gnas, Acap3, Nacc1, Pls3, Rmi2, Matcap2, Tmbim1, Smyd2, Il6, Nt5dc2, Dscaml1, Ica1, Tnni3, Ptges2, Stk32c,
Net1, Abhd4, Gpx7, Kif2c, Impa2, Gsap, Steap3, Naaladl1, Odf2l, Capsl, HLA-DMA, Kif23, Robo3, Apip, Nek8, Coq5, Myh3, Prdx4, Cibar1, Cdkn1a, Kctd17, Lage3, Tjp2, Mab21l3, Hmgn3,
Kank3, Dok7, Clgn, Pcyt1b, Gcat, Dyrk4, Kcnj15, Lhpp, Ptpn13, Ccdc136, Copg2, Mgat4b, Tmco4, Oxld1, Litaf, Akr1a1, Commd3, Lig1, Rnf19b, Gins2, Rmdn3, Hmmr, Pimreg, Sec11c, Cpne2,
Gprin3, Ppie, Micu1, Msc, Mcm3, Tmem107, Myo5a, Bcap29, Htr7, Il18r1, Diaph3, Nphp1, Ano3, Cemip2, Pnpo, Pola1, Tlcd2, Capn5, Dsn1, Micu2, Stc2, Ppp1r26, Mxd3, Tfe3, Kif18b,
Rnf149, Nobox, Chek1, Sclt1, Crhbp, Camkk2, Cenpo, Fscn1, Tnfrsf4, Cacna1s, B4galnt3, Nsl1, Reep2, Slc9a5, Rad54b, Cbx5, KIAA1217, Trim28, Cks1b, Arl6ip4, Nusap1, Ccdc17, Tedc1, Ddit4l, Msto1,
Smdt1, Cyb5r2, Mrpl17, Olfml2a, Htra2, Gpld1, Ccdc18, Ralyl, Hook2, Scarb1, D130043K22Rik, Dctn2, Tln2, Slc7a5, Adam19, Dap, Syngr2, Wdr35, Larp1b, Cep72, Bbs12, Sars2, Srek1, Tubgcp2, Dclre1a,
Ccnb2, Serpina9, Cntln, Mtch1, Pkd1l3, Zfand4, Ncaph, Ttn, Slc19a2, Knstrn, Dusp15, Tm4sf5, Cenpe, Prr13, Pms1, Abcc1, Aurkb, Cenph, Spo11, Ptpn11, Pkn3, Haus5, Ankle1, Slc66a3, Ldaf1,
Wdr90, Sap30, Stmn1, Lpxn, Ca13, Nubpl, Dstn, Fsbp, Foxf2, Golim4, Dnah5, Phlda3, Dyrk3, Ccdc50, Cyp4v3, Lag3, Limk1, Zfp367, Slc19a1, Wscd2, Cdc25b, Tspoap1, Cdca7, Shisa2, Kif5c,
Dlg5, Gnai2, Sh3bgrl3, Brca2, Nup210, Cenpk, Hmgb3, Pdgfb, Cep170b, Mlf1, Pebp1, Fbxw8, Neurl1b, Cpxm1, Dio2, Asah2, Pmf1, Bub1b, Cdca2, Dhrs1, Slc2a4, Spmip6, Cfap70, Asdurf, Dtl,
Nsd2, Tead1, Coa8, Chchd6, Nme4, Fabp5, Rnf180, Ifi30, Srsf4, Plekhb2, Lif, Pik3r6, Hadh, Bora, Hnrnpul1, Phldb1, Batf, Il17a, Rcl1, Clip3, Aspm, Anxa5, Cdk6, Kntc1, Ltbp3,
Adam9, Strip2, Lmo7, Dcxr, Chek2, Fndc3b, Ndufaf2, Ndufaf3, Rab39b, Cxxc4, Mapk8ip1, Zranb3, Ercc6l2, Ndufv2, Lrfn4, Slc25a13, Siva1, Ptgfrn, Shmt2, P2rx3, Skida1, Kynu, Ndufa8, Haus4, Polr2i,
Atf3, Asns, Map9, Psat1, Cdca7l, Mapkapk2, Lax1, Pmepa1, Pspc1, Rcc2, Tlnrd1, Psrc1, Ell2, Klhdc2, Hemk1, Ndufc1, Gpt2, Mall, Parn, Dnph1, Comt, Rbpj, Gar1, Rep15, Mis18bp1,
Prc1, Cstb, Arhgap11a, Ctbs, Cd109, Megf9, Wee1, Acvr1, Cdc20, Pnkd, Sema4f, Hrob, Tubb1, Tnip3, Ebi3, Mgarp, H1f10, Eea1, Map1a, Fzr1, Rnf19a, Prdx2, Gpr179, Scpep1, Fanca,
ISOC2, Poglut3, Cdk4, Adcy5, Cenpf, Ndufa12, Mrps27, Il1r2, Trak1, Sod1, Atp5mc2, Relb, Aph1b, Tmem237, Vmp1, Tspan33, Pdcd1lg2, Phgdh, Eefsec, Slc2a8, Mnd1, Ndufs6, Ctc1, Galk1, Myo1g,
Rab26, Cox8a, Naa40, Ift57, Sumo3, Cstpp1, Tmem67, Iqgap3, Esco2, Tmem150c, Atcay, Ccdc40, Exo1, Plbd2, Hjurp, Acot7, Evi2a, Mcm2, Rab11fip4, Mcat, Zfp365, Kif11, Slc75a1, Tmem192, Plod2,
Rtkn, Phpt1, Nipsnap1, E2f1, Ckap2, Apool, Xkr5, Arfgef3, Penk, H2ax, Zfp366, Rhbdd1, Rpusd1, Dtnbp1, Dkkl1, Dclk2, Ncf1, Brca1, Spire1, Syne3, Desi1, Stk35, Thop1, Nelfe, Mta1,
Cox6a1, Tnfsf15, Gas2l3, Rfc2, Nqo1, Myl4, Arl6, Raver1, Mthfd2, Chtf8, Ttc7b, Lancl2, Wdr62, Bivm, Tmem39b, Cenpm, Ankrd29, Itpripl2, Zdhhc24, Znrd2, Tmem63c, S100a11, Irf2bp2, Cd82, Gng7,
Adss2, Psmd9, Prorp, Slamf6, Ube2l6, Ung, Tmem223, Spata19, Nenf, Hmgn5, Adam11, Ptpn3, Hells, Jpt2, Fhdc1, Sinhcaf, P2rx5, Ninl, Il21, Chtf18, Eme1, Slc39a6, Jaml, Ugt3a1, Tk1,
Tpx2, Tarbp1, Tspan31, Mbd4, Dgkk, Fancd2, Cchcr1, Ddx43, Plscr4, Ada, Ipo4, Mrpl28, Chlsn, Fasn, Qsox2, Mettl22, Ttc39c, Pidd1, Tmem126a, Eipr1, Tex15, Clic4, Insrr, Bace2, Upp1,
Tmem106a, Cep15, Cby1, Itpr1, Gas2l1, Pdxk, KIF4A, Atad5, Slc43a3, Thg1l, Kif20b, Cox6c, Ptpn1, Apobec1, Get3, Romo1, Cep290, Ezh2, Ak2, Ticrr, Gcsh, Uchl1, Poglut2, E2f3, Pask,
Pim2, Clec4e, Fut7, Acbd6, Eda2r, Troap, Ints9, Anln, Ncapd2, Coprs, Washc5, Mtx3, Marcksl1, Sdr42e1, Arhgef39, Sh3pxd2b, Ncapg2, Dnmt1, Repin1, Als2, Gramd2a, Syt11, Maneal, Tmem160, Mcm6,
Ttf2, Tmem109, Tyms, Etfb, St14, Tbc1d31, Klhl5, Spc25, Anxa4, Mid2, Pole, Eddm13, Irak1bp1, Cdnf, Procr, Mpp2, Cdkn2c, Atp5mc1, Ydjc, Sirt3, Adgrg7, Casp3, Ptpmt1, Mki67, Ctsz,
Knl1, Hadha, Akr1e1, Ptrh1, Tnfsf4, Fam216a, Cdca3, Gpm6b, Lrrc49, Gpr19, Grina, Ube2c, Dph6, Stx11, Dnase1l3, Rasal2, Rilpl2, Pold2, Bex3, Nsun7, Sh3gl3, Brip1, Cuedc2, Slc29a1, Znhit1,
Slc39a11, Cpox, Tbc1d22a, Alms1, Mms22l, Pdzk1, Aarsd1, Dctd, Aurka, Rtkn2, Gltp, Rgs12, Fuca2, Qrfp, Zmat3, Arl2bp, Foxk2, Bend6, Sord, Spag5, Bex4, Ei24, Uqcr10, Tub, Lrrfip2,
Flna, Selenoh, Macroh2a2, Nkpd1, Rpl41, Ampd2, Cd52, Cldnd1, Smtn, Ncs1, Plp2, Cacnb3, Rnf26, Mboat1, Caskin2, Ogfrl1, Iscu, Plekhg4, Aen, Tmem256, Lama5, Nlgn2, Tbcd, Dynlt3, Efcab11,
Srm, Mtbp, Bri3bp, Pabpc4, Mybl2, Bckdk, Gtse1, Aldh18a1, Luzp1, Prim1, Kcnk6, Cdin1, Slc25a39, Ahi1, Rad51ap1, Kcnk5, Ccnf, Phactr3, Il5, Myo7a, Nutf2, Srp72, Sema3g, Ssr4, Cth,
Dusp14, Akt1, Ndufa10, Sgo1, Atf5, Ndufaf8, Parp1, Ticam2, Cit, Fdx2, Xrcc6, Haspin, Ntng2, Fanci, Trim35, Pkmyt1, Bcat1, Ttc21b, Cdk1, Scly, Lacc1, Txlna, Espl1, Dnase1l1, Sapcd2,
Tbc1d19, Tcf19, Saxo2, Il15ra, Thap4, Ctnnbip1, Mpzl3, Pbk, Ttbk2, Ttk, Cdca8, Stil, Zfpm1, Prim2, Vim, Ckap2l, Tnc, Slc1a4, Hemgn, Pter, Foxm1, Nudt17, Echdc2, Rrp12, Fbxo48, Top2a,
Atp5if1, Brms1l, Susd3, Adgrb1, Srgn, Lta, Xrcc5, Batf3, Bltp3a, Ten1, Dglucy, Cenpb, Tnfrsf8, Metrn, Zfp518b, Prelid2, Tnfsf8, Nkx3-1, Tnp2, Incenp, Dpp4, Hspbp1, Gatm, Neil3, Arhgap21,
Pbx1, Rad54l, Slc12a8, Cndp2, Cep70, Zkscan17, Glp1r, Ptpa, Elavl2, Shtn1, Poc1a, Nek4, Rpia, Flot2, Nek6, Commd10, Il15, Aif1l, Uhrf1, Pdia5, Rad18, Cst7, Tnfsf13b, St7, Pif1,
Rgs16, Ccl22, Cfap91, Exoc6, Slc38a1, Tmem120a, Gyg1

Down-regulated or lower (782):
Abcc5, Abhd13, Abl2, Ablim1, Abtb3, Acss1, Adar, Add3, Adrb2, Afap1, Aff4, Afg1l, Afg2b, Ager, Ago2, Ago3, Airim, Ak7, Akap10, Akap5, Akap8, Alg1, Alkbh6, Amh, Ankrd11,
Ap3d1, Apbb1ip, Apc, Arfrp1, Arhgap12, Arhgap20, Arhgap29, Arhgef12, Arhgef18, Arid3b, Arid4a, Arid4b, Arl5b, Arl5c, Armh4, Arnt, Arrdc3, Asb13, Atad2b, Atg12, Atm, Atp1b3, Atp2b1, Atp6v0d2, Atrn,
Avl9, Banp, Baz2a, Bcl11b, Bcl6, Bcorl1, Bfar, Bicral, Birc6, Bltp1, Bnip3l, Bptf, Braf, Brd8, Brip1, Brwd1, Brwd3, Bsdc1, Btbd7, Btg2, C1galt1, Camk1d, Camk2n1, Card6, Carmil2,
Casc3, Casp6, Cast, Cbl, Cblb, Cbr1, Cbx7, Ccdc186, Ccdc22, Ccdc71l, Ccdc73, Ccdc93, Ccndbp1, Ccng2, Ccnl1, Ccnl2, Ccnt2, Ccpg1, Cd247, Cd27, Cd2ap, Cdadc1, Cdc42bpa, Cdk12, Cdk16,
Cdk19, Cdkn1b, Cdkn1c, Cdkn2aip, Cdo1, Cep112, Cep295nl, Cep350, Cep68, Cep95, Cers6, Cfap141, Cfap251, Cggbp1, Chd3, Chd8, Chmp1b, Chrnb2, Chst10, Chtop, Cirsr, Clcf1, Clcn4, Clk2, Clk4,
Cln8, Cmya5, Cnst, Col11a2, Cpeb4, Cpsf7, Cr1l, Crebrf, Crim1, Cspg5, Cspp1, Csrnp2, Cstf2t, Ctps2, Cybrd1, Cyth4, Cyyr1, Dag1, Dcaf17, Ddb2, Ddx5, Ddx6, Dennd1c, Dennd6a, Derpc,
Dgka, Dgkd, Dlg1, Dmxl1, Dnah17, Dnajb4, Dnajc28, Dnajc5, Dnajc7, Dnase1l2, Dnase2a, Dock11, Dock8, Drd3, Dtx4, Dusp11, Dync1h1, Dyrk2, Ears2, Ebf4, Edrf1, Eeig1, Eeig2, Efnb3, Egfl8,
Eif4b, Elf1, Elf2, Elk4, Eml5, Emsy, Entr1, Epb41l1, Epb41l2, Eps15l1, Erbb3, Erfl, Esco1, Esyt2, Ets1, Ets2, Evl, Exd2, F13a1, Fam114a2, Fam13b, Fam149b, Fam32a, Fam53c, Fastkd1,
Fbxl22, Fbxl3, Fbxo11, Fbxo17, Fbxo38, Fbxo9, Fcho2, Fgf17, Fgf5, Fgf6, Fhip1b, Fhip2a, Fli1, Foxo1, Foxo4, Foxp3, Fpgt, Frat1, Frat2, Frs2, Fryl, Fsd2, Fxyd1, Gabbr1, Galnt11,
Galnt4, Gan, Gapvd1, Garre1, Gba2, Gclc, Gdpd3, Gga3, Gigyf2, Gimap8, Glg1, Glul, Gmcl1, Golga1, Golga4, Gosr1, Gpr146, Gpr174, Gprasp1, Gpx3, Gripap1, Grm6, Gsk3b, Gtf2a1, Guca1b,
Hal, Hapstr1, Haus3, Hbp1, Hcfc2, Hdhd5, Heca, Hectd1, Helz, Helz2, Herc1, Herc2, Herc3, Herc4, Herc6, Hif1an, Hmbox1, Hmg20a, Homer1, Hps3, Hsd17b4, Ifnar1, Ift80, Igf1r, Igf2,
Igf2r, Igsf23, Ikzf3, Il10rb, Il27ra, Impg2, Ino80, Inpp5d, Irak2, Irak3, Irf2bpl, Irf6, Irf9, Ist1, Itch, Itga6, Itgb3, Itm2a, Itm2b, Itprid2, Itsn2, Jak1, Jmy, Jrkl, Kat2b,
Kat6a, Kbtbd2, Kbtbd7, Kcna2, Kcnc1, Elk1, Kdm2a, Kdm3a, Kdm5a, Kdm5c, Kdm7a, KHDC3L, Kidins220, Mpp1, Kif21b, Kirrel3, Klf13, Klf3, Klf7, Klhl11, Klhl6, Klhl9, Kmt2a, Kmt2c, Kmt2e, Kmt5b,
Krabd3, Ksr2, Lactb, Lats1, Lats2, Lcor, Ldb1, Leap2, Lef1, Lemd3, Letm2, Lgals4, Lhfpl1, Limk2, Lipa, Lman1l, Lmbr1l, Lmbrd1, Lmtk2, Lpp, Lratd2, Lrp6, Lrtm3, Lysmd3, Lyst,
Macf1, Maf1, Magi3, Mamdc4, Maml1, Man1a, Man1a2, Man2b1, Map10, Map3k1, Map3k2, Map3k3, Map4k3, Mapk12, Mapk14, Marchf7, Marf1, Mast3, Mau2, Mcl1, Mcoln1, Mcoln3, Mdc1, Mdm4, Mdp1,
Mecp2, Med13l, Medag, Mef2d, Mepce, Mga, Mia2, Mia3, Micall1, Mideas, Mier1, Mier3, Mims1, Mknk1, Mllt10, Mob3b, Mob3c, Mon2, Morc3, Mospd1, Mppe1, Ms4a12, Msantd2, Msl1, Msl2,
Mtmr12, Mxi1, Myh15, Mylip, Mylpf, Myrf, Mysm1, Nacad, Ncor1, Ndrg3, Necap1, Neurl1a, Neurl4, Nfrkb, Nipal1, Nipal3, Nipbl, Nit1, Nlk, Noxa1, Npc2, Nr2c2, Nr2e1, Nr6a1, Nrbp1,
Nrdc, Nsd1, Nsd3, Ntn1, Numb, Nxf1, Ocel1, Oga, Olig3, Or2h2, Osbpl11, Otud1, Otud5, Otulinl, Ovgp1, P3h4, Pacs1, Pals1, Pan3, Parp11, Parp6, Patj, Patl2, Pbx2, Pcmtd1,
Pcmtd2, Pcnx1, Pde2a, Pde8a, Pdk1, Pdp1, Pdpr, Pea15a, Peak1, Peli1, Pfkfb2, Pgm2l1, Pgpep1l, Phactr4, Phf1, Phf20l1, Phf21a, Phf8, Pi4ka, Pigm, Pik3r3, Pip4k2a, Pja1, Pkd2l2, Pla2g4b,
Plag1, Plcxd2, Plekhn1, Pnrc1, Pnrc2, Poli, Pou2f1, Pou6f2, Ppm1a, Ppm1b, Ppm1k, Ppp2r5a, Prdm10, Prkcq, Prkd3, Prkdc, Prkx, Prpf4b, Prrc2c, Prrg1, Prss12, Prxl2c, Psd4, Ptger1, Ptger3,
Ptk2, Ptk2b, Ptprc, Ptpre, Purb, R3hcc1l, Rab22a, Rab33b, Rab3gap1, Rab6b, Rad9a, Rala, Ralgapa2, Ralgapb, Rap2b, Rapgef2, Rasa2, Rasl11b, Rb1, Rb1cc1, Rbm25, Rbm33, Rbm6, Rc3h1, Rcor1,
Rdh5, Rel, Relch, Retreg3, Rev3l, Rftn2, Rfx3, Rgs14, Rhoh, Rictor, Rigi, Ripor2, Rmc1, Rnf103, Zfp36, Rnf167, Rnf213, Sag, Rsbn1l, Rsf1, Rsrc2, Rsrp1, S1pr1, Samd8, Samd9l,
Samhd1, Sash3, Sav1, Sc5d, Scarb2, Scml4, Scnn1a, Sec16a, Sec24c, Sec62, Sele, Selenoo, Sell, Senp7, Sertad2, Sesn1, Setx, Sez6l2, Sf3b1, Sfxn2, Sh2d2a, Sh3pxd2a, Shisa5, SIAH1, Sike1,
Siral2, Slc12a5, Slc16a5, Slc23a2, Slc25a23, Slc25a27, Slc26a6, Slc30a1, Slc30a7, Slc30a9, Slc35a5, Slc35d1, Slc35f6, Slc44a2, Slc49a4, Slc60a1, SLCO1B3, Slu7, Smad4, Smad5, Smc4, Smc6, Smcr8, Smg1, Snrnp48,
Snrnp70, Snx13, Snx14, Socs4, Son, Sorbs1, Sorl1, Sos1, Sp100, Sp3, Spag9, Spata13, Spice1, Spink8, Spns1, Sptan1, Sptbn4, Srpk2, Srsf7, Ssbp2, Stambpl1, Star, Stard5, Stim1, Stk17b,
Stk25, Stx5a, Syde1, Syf2, Synrg, Sytl2, Taf4, Taok1, Tars2, Tasor, Tasor2, Tax1bp1, Tcf20, Tcfl5, Tdrp, Tesc, Tgfb1i1, Tgm4, Thada, Tia1, Tincr, Tiparp, Tle4, Tlk2, Tlr1,
Tlr7, Tmc3, Tmem127, Tmem161b, Tmem170, Tmem184c, Tmem245, Tmem87b, Tmem91, Tmod3, Tmod4, Tnfrsf12a, Tnfrsf1a, Tnik, Tnks, Tnnt2, Tnrc6a, Tnrc6b, Tob1, Tom1l2, Top2b, Tor1b, Tpcn1, Tpgs2, Tprg1l,
Traf3ip3, Trappc8, Trim11, Trim17, Trim25, Trim26, Trim39, Trim56, Trim67, Trpc3, Trpc4ap, Trpm7, Trpt1, Trrap, Tsc1, Tspyl1, Ttc13, Ttc28, Ttc4, Ttf1, Tubb4a, Tubgcp4, Tug1, Tut4, Tut7,
Txndc16, Ube2b, Ube2h, Ube4a, Ubp1, Ubr1, Ubr2, Ubr3, Ubr4, Unc13a, Ush1g, Usp21, Usp24, Usp28, Usp3, Usp32, Usp33, Usp53, Utp25, Utrn, Vamp2, Vcpip1, Vezf1, Vit, Vps13b,
Vps13d, Vps33a, Vrk1, Vsir, WASHC2C, Wdr37, Wdr45, Wdr97, Wnk4, Xpo6, Xpr1, YAE1, Yod1, Ythdc1, Zbtb24, Zbtb37, Zbtb38, Zbtb39, Zbtb40, Zbtb43, Zbtb6, Zbtb9, Zc3h11a, Zc3hav1, Zdhhc15,
Zdhhc17, Zfp148, Zfp182, Zfp260, Zfp263, Zfp319, Zfp354c, Zfp518a, Zfp652, Zfp740, Zfp879, Zfyve16, Zmynd10, Zmynd11, ZNF169, ZNF180, ZNF221, ZNF236, ZNF292, ZNF384, ZNF582, ZNF597, ZNF623, ZNF644, ZNF7,
Znrf2, Znrf3, Zscan20, Zscan26, Zyg11b, Zzef1

Study: GSE145311
